BRD-U51024685_HG-6-64-01_HT29_24_h_3.33_um
Homo sapiens, Harmonizome dataset LINCS L1000 CMAP Signatures of Differentially Expressed Genes for Small Molecules

Set type: small molecule perturbation
Association: gene-small molecule associations by differential expression of gene following small molecule perturbation
Measurement: gene expression by L1000 assay

Increased expression (118):
- ASNS (asparagine synthetase (glutamine-hydrolyzing))
- BEX1 (brain expressed X-linked 1)
- APOD (apolipoprotein D)
- AOPEP (aminopeptidase O (putative))
- LCN2 (lipocalin 2)
- KLHL24 (kelch like family member 24)
- LRRC8D (leucine rich repeat containing 8 VRAC subunit D)
- BASP1 (brain abundant membrane attached signal protein 1)
- ANK3 (ankyrin 3)
- TPP1 (tripeptidyl peptidase 1)
- SGK1 (serum/glucocorticoid regulated kinase 1)
- RETREG1 (reticulophagy regulator 1)
- QPRT (quinolinate phosphoribosyltransferase)
- GAS6 (growth arrest specific 6)
- DHRS7 (dehydrogenase/reductase 7)
- CBS (cystathionine beta-synthase)
- TST (thiosulfate sulfurtransferase)
- TUBA1A (tubulin alpha 1a)
- WFDC2 (WAP four-disulfide core domain 2)
- ENPP4 (ectonucleotide pyrophosphatase/phosphodiesterase 4)
- AIF1 (allograft inflammatory factor 1)
- HMGCS1 (3-hydroxy-3-methylglutaryl-CoA synthase 1)
- ERBB3 (erb-b2 receptor tyrosine kinase 3)
- WIPI1 (WD repeat domain, phosphoinositide interacting 1)
- ACTN1 (actinin alpha 1)
- GSN (gelsolin)
- LXN (latexin)
- PLCB4 (phospholipase C beta 4)
- TYROBP (transmembrane immune signaling adaptor TYROBP)
- ALDOC (aldolase, fructose-bisphosphate C)
- MME (membrane metalloendopeptidase)
- SLC67A1 (solute carrier family 67 member 1)
- PRSS8 (serine protease 8)
- CCDC92 (coiled-coil domain containing 92)
- STXBP2 (syntaxin binding protein 2)
- PIK3R1 (phosphoinositide-3-kinase regulatory subunit 1)
- GLRX (glutaredoxin)
- SLC2A3 (solute carrier family 2 member 3)
- ATF4 (activating transcription factor 4)
- GCNT1 (glucosaminyl (N-acetyl) transferase 1)
- TFF3 (trefoil factor 3)
- MAF (MAF bZIP transcription factor)
- SEMA6A (semaphorin 6A)
- FOXO4 (forkhead box O4)
- PRUNE2 (prune homolog 2 with BCH domain)
- C1orf115 (chromosome 1 open reading frame 115)
- ERBB2 (erb-b2 receptor tyrosine kinase 2)
- NPC2 (NPC intracellular cholesterol transporter 2)
- SCD (stearoyl-CoA desaturase)
- RFX5 (regulatory factor X5)
- TSC22D3 (TSC22 domain family member 3)
- CTSB (cathepsin B)
- ELF1 (E74 like ETS transcription factor 1)
- TSPYL5 (TSPY like 5)
- GABARAP (GABA type A receptor-associated protein)
- H2AC6 (H2A clustered histone 6)
- HMOX1 (heme oxygenase 1)
- IDS (iduronate 2-sulfatase)
- PSMB8 (proteasome 20S subunit beta 8)
- TNFSF13 (TNF superfamily member 13)
- IFI27 (interferon alpha inducible protein 27)
- PIK3IP1 (phosphoinositide-3-kinase interacting protein 1)
- FCGBP (Fc gamma binding protein)
- DDIT4 (DNA damage inducible transcript 4)
- PHGDH (phosphoglycerate dehydrogenase)
- PDZK1 (PDZ domain containing 1)
- CST3 (cystatin C)
- ANXA4 (annexin A4)
- IRS2 (insulin receptor substrate 2)
- F13A1 (coagulation factor XIII A chain)
- SELENOP (selenoprotein P)
- H1-0 (H1.0 linker histone)
- SIDT2 (SID1 transmembrane family member 2)
- 1060P11.3
- MXI1 (MAX interactor 1, dimerization protein)
- MINDY1 (MINDY lysine 48 deubiquitinase 1)
- YPEL5 (yippee like 5)
- AARS1 (alanyl-tRNA synthetase 1)
- FOXO3 (forkhead box O3)
- SESN1 (sestrin 1)
- SLC1A1 (solute carrier family 1 member 1)
- RPL39L (ribosomal protein L39 like)
- MAGEA3 (MAGE family member A3)
- RARRES1 (retinoic acid receptor responder 1)
- ISG15 (ISG15 ubiquitin like modifier)
- MT1F (metallothionein 1F)
- SLC44A4 (solute carrier family 44 member 4)
- STAB1 (stabilin 1)
- BEX4 (brain expressed X-linked 4)
- WDTC1 (WD and tetratricopeptide repeats 1)
- SOX4 (SRY-box transcription factor 4)
- NUPR1 (nuclear protein 1, transcriptional regulator)
- SNHG32 (small nucleolar RNA host gene 32)
- MFAP5 (microfibril associated protein 5)
- PYCARD (PYD and CARD domain containing)
- CEACAM6 (CEA cell adhesion molecule 6)
- CEBPA (CCAAT enhancer binding protein alpha)
- BNIP3L (BCL2 interacting protein 3 like)
- ABHD4 (abhydrolase domain containing 4, N-acyl phospholipase B)
- QPCT (glutaminyl-peptide cyclotransferase)
- ORAI3 (ORAI calcium release-activated calcium modulator 3)
- COL11A1 (collagen type XI alpha 1 chain)
- RAP1GAP (RAP1 GTPase activating protein)
- RPS4Y1 (ribosomal protein S4 Y-linked 1)
- MVP (major vault protein)
- GOLGA8A (golgin A8 family member A)
- SPINT2 (serine peptidase inhibitor, Kunitz type 2)
- DUSP10 (dual specificity phosphatase 10)
- PLCB1 (phospholipase C beta 1)
- SLC4A4 (solute carrier family 4 member 4)
- PINK1 (PTEN induced kinase 1)
- KRT7 (keratin 7)
- DNAJB2 (DnaJ heat shock protein family (Hsp40) member B2)
- BCL6 (BCL6 transcription repressor)
- SPINT1 (serine peptidase inhibitor, Kunitz type 1)
- MAGEA6 (MAGE family member A6)
- SELENBP1 (selenium binding protein 1)
- MGST3 (microsomal glutathione S-transferase 3)

Decreased expression (110):
- COL6A1 (collagen type VI alpha 1 chain)
- ATAD2 (ATPase family AAA domain containing 2)
- CNN3 (calponin 3)
- ODC1 (ornithine decarboxylase 1)
- IER3 (immediate early response 3)
- PAICS (phosphoribosylaminoimidazole carboxylase and phosphoribosylaminoimidazolesuccinocarboxamide synthase)
- NOLC1 (nucleolar and coiled-body phosphoprotein 1)
- AGPAT5 (1-acylglycerol-3-phosphate O-acyltransferase 5)
- TDO2 (tryptophan 2,3-dioxygenase)
- PAX5 (paired box 5)
- CTNNAL1 (catenin alpha like 1)
- CDC20 (cell division cycle 20)
- DKK1 (dickkopf Wnt signaling pathway inhibitor 1)
- PUM3 (pumilio RNA binding family member 3)
- SFN (stratifin)
- FEN1 (flap structure-specific endonuclease 1)
- TCL1A (TCL1 family AKT coactivator A)
- UBE2C (ubiquitin conjugating enzyme E2 C)
- EREG (epiregulin)
- DTL (denticleless E3 ubiquitin protein ligase adapter)
- HPRT1 (hypoxanthine phosphoribosyltransferase 1)
- PLK1 (polo like kinase 1)
- ABCE1 (ATP binding cassette subfamily E member 1)
- ADM (adrenomedullin)
- HOPX (HOP homeobox)
- BIRC5 (baculoviral IAP repeat containing 5)
- WNT5A (Wnt family member 5A)
- PTGS2 (prostaglandin-endoperoxide synthase 2)
- IFI16 (interferon gamma inducible protein 16)
- PNP (purine nucleoside phosphorylase)
- FSCN1 (fascin actin-bundling protein 1)
- GAL (galanin and GMAP prepropeptide)
- P2RX5 (purinergic receptor P2X 5)
- TMEM158 (transmembrane protein 158)
- MCM3 (minichromosome maintenance complex component 3)
- KIF20A (kinesin family member 20A)
- RFC2 (replication factor C subunit 2)
- MELK (maternal embryonic leucine zipper kinase)
- HMGB2 (high mobility group box 2)
- PHLDA2 (pleckstrin homology like domain family A member 2)
- DBF4 (DBF4-CDC7 kinase regulatory subunit)
- MYBL2 (MYB proto-oncogene like 2)
- TLR4 (toll like receptor 4)
- CEP57 (centrosomal protein 57)
- TUBB2A (tubulin beta 2A class IIa)
- TRIP13 (thyroid hormone receptor interactor 13)
- LMNB2 (lamin B2)
- LTF (lactotransferrin)
- MYC (MYC proto-oncogene, bHLH transcription factor)
- CDC6 (cell division cycle 6)
- TPX2 (TPX2 microtubule nucleation factor)
- CAV2 (caveolin 2)
- MRTO4 (MRT4 homolog, ribosome maturation factor)
- SERPINB5 (serpin family B member 5)
- PRF1 (perforin 1)
- EIF4E (eukaryotic translation initiation factor 4E)
- SRP72 (signal recognition particle 72)
- ID1 (inhibitor of DNA binding 1)
- UBE2S (ubiquitin conjugating enzyme E2 S)
- CCL19 (C-C motif chemokine ligand 19)
- SPRY2 (sprouty RTK signaling antagonist 2)
- HSPA8 (heat shock protein family A (Hsp70) member 8)
- CENPU (centromere protein U)
- GINS2 (GINS complex subunit 2)
- MYBL1 (MYB proto-oncogene like 1)
- CDK1 (cyclin dependent kinase 1)
- KRT17 (keratin 17)
- SRM (spermidine synthase)
- PPAT (phosphoribosyl pyrophosphate amidotransferase)
- NME1 (NME/NM23 nucleoside diphosphate kinase 1)
- MCM4 (minichromosome maintenance complex component 4)
- SERPINE2 (serpin family E member 2)
- EIF5A (eukaryotic translation initiation factor 5A)
- FOSL1 (FOS like 1, AP-1 transcription factor subunit)
- DNAJC9 (DnaJ heat shock protein family (Hsp40) member C9)
- RANBP1 (RAN binding protein 1)
- BOP1 (BOP1 ribosomal biogenesis factor)
- TYMS (thymidylate synthetase)
- PCNA (proliferating cell nuclear antigen)
- NOC3L (NOC3 like DNA replication regulator)
- MCM5 (minichromosome maintenance complex component 5)
- EFEMP1 (EGF-like fibulin extracellular matrix protein 1)
- TK1 (thymidine kinase 1)
- VRK1 (VRK serine/threonine kinase 1)
- GPRC5A (G protein-coupled receptor class C group 5 member A)
- MYCBP (MYC binding protein)
- EZH2 (enhancer of zeste 2 polycomb repressive complex 2 subunit)
- SUV39H1 (SUV39H1 histone lysine methyltransferase)
- CAV1 (caveolin 1)
- LOXL1 (lysyl oxidase like 1)
- WWTR1 (WW domain containing transcription regulator 1)
- NES (nestin)
- UCHL5 (ubiquitin C-terminal hydrolase L5)
- RRM2 (ribonucleotide reductase regulatory subunit M2)
- MAD2L1 (mitotic arrest deficient 2 like 1)
- ANP32E (acidic nuclear phosphoprotein 32 family member E)
- CCNA2 (cyclin A2)
- MCM6 (minichromosome maintenance complex component 6)
- ALDH1A3 (aldehyde dehydrogenase 1 family member A3)
- MCM2 (minichromosome maintenance complex component 2)
- CCNF (cyclin F)
- CSRP2 (cysteine and glycine rich protein 2)
- RRM1 (ribonucleotide reductase catalytic subunit M1)
- CHEK2 (checkpoint kinase 2)
- FABP5 (fatty acid binding protein 5)
- PHLDA1 (pleckstrin homology like domain family A member 1)
- EXOSC4 (exosome component 4)
- HLA-DQA1 (major histocompatibility complex, class II, DQ alpha 1)
- ITPR1 (inositol 1,4,5-trisphosphate receptor type 1)
- HAT1 (histone acetyltransferase 1)
